Silenced gene: ARHGEF10
Species: Homo sapiens
Database: CM4AI KOLF21J CRISPRi Gene Perturbation Atlas, Harmonizome

Up-regulated genes (280):
ABCG2, ACER1, ACP7, ADAMTSL5, ADGRA1, AKAP3, ALG10B, ANKRD65, ANPEP, APPL1, ARHGEF15, ARHGEF39, ARRB2, ATP10B, AXDND1, BATF, BBS5, BCR, BHLHA9, BIRC3, BMP8A, BMP8B, BTNL8, C15orf40, C16orf86,
C17orf114, C2CD4A, C3, C8orf48, CAMSAP1, CCDC13, CCDC154, CCER2, CD53, CD86, CD93, CDC5L, CDH19, CDKN2C, CFAP276, CFHR3, CHRNA5, CHRNB2, CIMAP1D, CLDN22, CLEC12A, CLEC20A, CMKLR1, COL19A1, COX4I2,
CPNE5, CRACD, CRHBP, CRYGB, CSDE1, CTSE, CYP3A43, DAPK1, DHRS7, DLC1, DNAI7, DNAJA3, DNAJC5G, DOK7, DPPA3, DPRX, DUSP23, EGR2, ELAVL2, ENO2, EPO, EQTN, ESPNL, FAM178B, FAM186A,
FOXS1, GABRD, GABRG1, GATA2, GCSAM, GDF3, GFI1B, GOLGA8H, GOLM1, GPC6, GPR149, GPR83, GPRC6A, GRAP, GRAPL, GRM6, GSC, GSTT2B, GUCY2D, H1-1, H1-4, HERC2, HIGD1C, HMGB4, HNF1B,
HSP90AB1, HSPB6, IFITM10, IL40, IQCJ, IQGAP2, IRX5, IZUMO4, KCNA5, KCND3, KCNE2, KCNJ16, KCNN2, KLC2, KLHL10, KLK11, KLLN, KRT86, L3HYPDH, LAIR1, LHX6, LHX9, LIPH, LMX1A, LOC112694756,
LOC122526780, LRCOL1, LRRC10B, LRRFIP1, MAGEA9B, MAGED4, MAP3K13, MAP6D1, MATCAP2, MB, MFAP4, MFN2, MKLN1, MMP20, MORN5, MR1, MRPS11, MS4A4E, MSR1, MTMR11, MYL7, MYO7A, MYPN, NACAD, NKPD1,
NOD2, NPAS4, NPIPA5, NPIPA9, NPNT, NRSN1, NUDT3, NXPE1, NXPH3, OOSP1, OR2T8, OR56A3, OTC, OTUD6A, P2RX7, PA2G4, PBOV1, PCBP3, PCCB, PCDHB11, PCDHGA1, PDCL2, PECAM1, PGC, PIK3R6,
PLA1A, PLET1, PMP2, POSTN, PPP1R13L, PSCA, PSPN, PTGS1, PXDC1, RAB11FIP1, RBM15, RBM46, RGCC, RGPD4, RGPD8, RNF5, ROM1, RPL11, RPP30, RRAD, RSPH6A, RUFY4, S1PR1, SAFB2, SAMD4B,
SC5D, SCGN, SDHB, SEL1L2, SGMS2, SHARPIN, SKOR2, SLA2, SLC16A9, SLC22A9, SLC25A34, SLC30A2, SLC35D3, SLC36A2, SLC44A4, SLC4A1, SLC5A11, SLC7A1, SLC8A1, SMCO3, SOS2, SOST, SPACA3, SPACDR, SPAM1,
SPATA31C2, SPATA46, SPDYC, SPEM1, SPINK13, SPINT3, SPMIP7, SPOCK2, SSBP3, STMN4, STMND1, SULT2A1, TACR3, TAS2R13, TECTA, TFPT, TH, THAP3, TINF2, TMED4, TMEM134, TMPRSS7, TNFRSF18, TOMM7, TOP3A,
TOPAZ1, TP63, TPM3, TRIM7, TRMT1L, TSPAN16, TTYH2, TUBG2, TUBGCP5, UBA7, UCN, UPK1A, UROS, UTS2B, VTN, WDR87, WNK2, WNT16, WNT5B, XPO6, YIPF7, YY2, ZFP92, ZFYVE1, ZMYM3,
ZMYND15, ZNF408, ZNF467, ZNF503, ZNF534
